Organism: Homo sapiens
Source: Enrichr library LINCS L1000 Chem Pert Consensus Sigs
Set type: genes differentially expressed after treatment with a drug or compound
Resource: https://maayanlab.cloud/sigcom-lincs/#/Download

Up-regulated or higher (244):
ADAMTS5, SPARCL1, LRIG1, UBAP2, S100A7, PPM1H, S100A9, PSAT1, MAL, PLCB1, GZMH, NETO2, NINJ1, KIF15, SPRY1, FIS1, TIMM9, NKG7, SNAPC5, PTCH1, IL32, CYC1, LDHB, OIP5, CPM,
ARF3, PTGER4, DCLK1, PLP1, ST3GAL5, ARHGEF3, DNAJC12, KRT17, CSGALNACT1, TJP2, CTSC, COL4A5, ENC1, F13A1, NRGN, TFF1, DACH1, GLDC, E2F8, NTS, TCIM, STAT6, MGLL, TOR1A, CTSW,
TNFSF10, GZMA, PEX11A, ACSM3, CD302, IGFBP2, A2M, IDH2, CXADR, ANKRD46, APMAP, CA2, IL1R1, TCFL5, ADCY1, NTRK2, BEX1, CHMP4A, TLR4, GABRP, KIF23, TSPAN8, GPX3, EPHX1, GCLC,
HBB, GAS7, RMI1, NDN, SEMA5A, CPVL, CRYL1, PBLD, SIDT2, CYP1B1, SYNM, AGR2, CFB, TACSTD2, CCNB2, MFHAS1, ARL4A, APOBEC3B, CYP26B1, KANK1, SFRP1, ERMP1, PDGFD, CLU, APOD,
MYLK, TNFAIP2, CCL5, FGF13, MAP7, KAZN, SLC3A1, SULT1C2, GRIA2, CA11, PLPP1, PALM, LY75, PDE1A, PDK4, ERLIN1, ETNK1, VLDLR, PLD1, PLTP, NUP85, PLK1, PUF60, PROM1, TSPAN6,
PDGFRA, GUCY1A1, CTSV, NPY1R, SCPEP1, GRB14, CP, GPRC5B, TAPBP, IGFBP4, RNF144A, TCN1, KRT5, ZSCAN16, CTSH, CST3, GALNT7, DTX4, ADD3, DAXX, SLC25A11, ALDH1A1, SSBP2, ENPP2, CXCL12,
PRAME, FCN1, SLC27A2, ADAMTS1, PBK, RAD51AP1, SCAMP1, PREPL, CRYBG1, QPRT, CDK6, KRT14, ZIC1, MMP1, SERPINI1, SMC2, MXRA7, EMX2, PLAT, NFIL3, KIF20A, DYNC1I1, VIM, S100A8, NCALD,
IQCK, FBLN2, DEPTOR, AKR1C3, EGR3, FXYD2, AGTR1, RPS6KA5, RPA1, PERP, NNT, KRT20, GDF15, SELENOP, CEACAM1, HILPDA, FASTKD5, SINHCAF, LGALS1, PEG3, SELENOW, CDCA4, ITM2A, MAN1C1, ASRGL1,
LHFPL6, PRF1, CXCL14, DIAPH2, NDRG2, GMPR2, BCL3, GNA14, TMED3, LAMP5, HOPX, CRIP1, COL18A1, FBXO5, COL9A3, CDK19, FAM107A, CRYM, AFF1, COCH, ENPP4, STK26, AQP3, MRPS7, SCYL3,
ESRP1, MYH11, SLC11A2, IGFBP5, TMSB15A, SYT1, HLA-DQA1, NME4, TOX3, GALC, TCEAL9, SLC4A4, TNC, BET1, GJA1, ITGAE, TNIP1, SLC1A1, LEFTY1

Down-regulated or lower (242):
ALPK1, ADIRF, PPP1R14B, NEK7, OSBPL8, RPS4Y1, COL10A1, AK1, SLC17A9, CDV3, SPP1, ALCAM, FMO3, KLK10, TXLNA, ORM1, TRMT112, PSMD4, ATP10B, ZMYND8, HP, PRDX2, ARMCX3, HNRNPH1, MME,
CD200, TYMS, ZNF665, LRRC8D, ELN, MXRA5, COMP, CYP3A5, AEBP1, RBM26, ARPC3, PRR11, SPINK1, PDZD2, ACOT9, SCAND1, ZNF721, IFI27, NPR3, SIRT3, COL11A1, DOCK4, CXCL11, HTR3A, CYP4B1,
PLEK2, NELL2, IL11, CEMIP, SLC7A11, CAVIN1, HSPA8, CAP2, TBL1X, SFTPC, EZR, LAP3, CLIC5, SPN, ALPP, GC, TXNL1, SERTAD2, CYP2A6, CXCL13, RAPGEF2, ALOX5, ZC2HC1A, CKAP4, LDHA,
UFM1, PPP2R5E, DNMT1, INHBA, SNX7, F3, CDC20, PLK2, EIF1AY, CSRP1, CPA3, CTSZ, DDX3Y, PDIA3, CAPRIN1, CCNA1, USP6NL, LAMB3, TENT4A, ZEB2, ZNF160, HSPH1, NEBL, CEP170, AIDA,
PRDX4, EPX, ENPP1, BAG3, SST, OAZ1, DIP2A, ZNF44, ZNF804A, YME1L1, AXL, ID1, WWC3, PRG2, USP9Y, RGS4, GPR161, SLC25A24, PPIB, MBOAT2, NR2F6, ANO1, HAUS2, IKZF1, SFTPB,
RHOC, SMURF2, EIF3M, IARS2, FXYD5, CD53, C2CD2, RSRP1, CHAC1, ZNF586, BCAS2, E2F2, ZBTB20, RCBTB2, SRD5A1, GRK5, NSG1, ABCD3, HAL, LAMC2, SCAF11, CADM1, ARHGEF12, GNAI1, RABGGTB,
LSM5, ZBED2, ARHGAP32, RGS1, MAGEA3, ZNF611, TOB1, RBP4, TFAP2A, FOXD1, ZBTB35, MICAL2, LGALS4, DUSP1, ADGRG6, ZW10, NAV2, MCUB, AKR1C2, PDE4DIP, DSE, TNFRSF11B, LTBP2, RGCC, TREM2,
DDIT3, ATP8B1, CAPZA1, BGN, DNAJB4, HSPA6, SLC6A14, LYPD1, RARRES2, TIMP3, KCNK12, MEIS2, ADRB2, STAP2, INPP5D, ITIH1, SFTPD, POU2AF1, FSCN1, EXT1, SULF1, TBX2, CHGB, CBS, NMNAT2,
HIRA, ATG3, SLC39A8, VEGFA, THBS2, ATP6V1D, EPHB2, PPP1R15A, SERPINE1, IER5, ADAM9, KDM5D, TPRKB, BANP, CAVIN3, HMOX1, HMGN1, AIM2, GTF2IRD1, SMS, TFF2, WASHC4, KLF2, MAGEA6, RFTN1,
RPL10, ZNF91, GATA6, CAV2, SIPA1L1, NR4A2, ID3, CARD10, TNFRSF12A, ENAH, LRRC15, INHBB, RBM3, CD55, PFDN4, FGFBP1, GTF2H3

Gene list: SA-1458985
